CPC009 A549 24H-BRD-A35020550-10.0
Homo sapiens, Enrichr library LINCS L1000 Chem Pert

Set type: genes differentially expressed after treatment with a drug or compound
Resource: https://clue.io/

Up-regulated or higher (50):
ABL1, ADAMTS8, ADARB1, ADCK2, ALDH1A3, ARF6, ARHGDIA, ATP2A3, CD27, CDKN1C, CEP68, CETN3, CHCHD7, CLU, DPYSL4, EGFR, ENSA, FAM50A, FASTKD1, GMFB, GNA11, GNG5, IER3IP1, IGHM, IMPG1,
KCNN2, KERA, KLHL22, KNL1, MIA2, MTF2, MYBL2, NCKAP1, NFIB, NPRL3, NRXN2, OGT, RASA1, RTN3, TAF7L, TCF20, TDRD3, THPO, TJAP1, ULK2, VIPAS39, ZNF586, ZNF629, ZSCAN18, ZWILCH

Down-regulated or lower (119):
PWP1, REX1BD, ABCG1, ZPBP, COPS8, CCL5, GATA3, ETS2, ATG9A, BLCAP, ARTN, BCL10, CPNE6, DNAJC6, KCNJ5, BAMBI, DBP, FEZ2, DOCK6, ABCC6, PSME2, PLXND1, BZW1, BOP1, GAS1,
RFC2, APOOL, ADM, GHRHR, APOE, APOB, ACAT2, GART, DGKZ, BCKDK, FSTL3, CDKN1C, CPNE3, PANX1, PTP4A2, CREB3L1, LIN7A, RBM15B, NR3C1, SGF29, HLTF, FAM50B, FBXW10B, ACAP1, PVR,
PLA2G4A, BRD3OS, CMPK1, CASP3, NR2E3, LDAH, AKAP13, CGGBP1, CD55, EXT1, PTPRF, NPRL2, FRZB, CPA2, MAMLD1, EYA2, ALDH6A1, CCKBR, CCHCR1, DUSP4, CD24, CDC14A, TPD52L2, DYNLL1, COPS7B,
VAT1, CUL4B, IQGAP1, FST, FAT1, ADSL, HLF, INPP1, EXT2, CHRNG, RFX5, EPM2A, MISP, C2, HDC, ITGB3BP, CDK1, CLDN18, CAPN10, PVALB, CD47, GALNT3, NRCAM, ERAP1, AP1M2,
KHDC4, EPHA3, ARFGEF1, ADGRB3, COX7C, ID2, SLC37A4, PLEKHJ1, CFAP68, PROM1, TMEM109, TRIB3, C3, ACOX1, ZSCAN12, DDX27, AGL, CASP1, LAMA3
